Organism: Homo sapiens
Source: Harmonizome dataset LINCS L1000 CMAP Signatures of Differentially Expressed Genes for Small Molecules
Set type: small molecule perturbation
Association: gene-small molecule associations by differential expression of gene following small molecule perturbation
Measurement: gene expression by L1000 assay

Increased expression (46):
- 1060P11.3
- ABAT (4-aminobutyrate aminotransferase)
- ALCAM (activated leukocyte cell adhesion molecule)
- ALDH18A1 (aldehyde dehydrogenase 18 family member A1)
- CCL20 (C-C motif chemokine ligand 20)
- CEACAM6 (CEA cell adhesion molecule 6)
- CFD (complement factor D)
- COL3A1 (collagen type III alpha 1 chain)
- COXFA4L2 (cytochrome c oxidase hypoxia associated subunit FA4L2)
- CPE (carboxypeptidase E)
- DNAJC12 (DnaJ heat shock protein family (Hsp40) member C12)
- EIF5A (eukaryotic translation initiation factor 5A)
- FRZB (frizzled related protein)
- GALNT7 (polypeptide N-acetylgalactosaminyltransferase 7)
- GPM6A (glycoprotein M6A)
- GPX3 (glutathione peroxidase 3)
- IGFBP2 (insulin like growth factor binding protein 2)
- LIMCH1 (LIM and calponin homology domains 1)
- LMO3 (LIM domain only 3)
- LPAR2 (lysophosphatidic acid receptor 2)
- MALL (mal, T cell differentiation protein like)
- MAOA (monoamine oxidase A)
- MEF2C (myocyte enhancer factor 2C)
- MT1F (metallothionein 1F)
- MT1M (metallothionein 1M)
- NMU (neuromedin U)
- NPTX2 (neuronal pentraxin 2)
- PAPSS1 (3'-phosphoadenosine 5'-phosphosulfate synthase 1)
- PECAM1 (platelet and endothelial cell adhesion molecule 1)
- PGAM1 (phosphoglycerate mutase 1)
- PLA2G2A (phospholipase A2 group IIA)
- PLVAP (plasmalemma vesicle associated protein)
- PRKAR2B (protein kinase cAMP-dependent type II regulatory subunit beta)
- PRKCB (protein kinase C beta)
- PTGS1 (prostaglandin-endoperoxide synthase 1)
- RGS5 (regulator of G protein signaling 5)
- RHOBTB3 (Rho related BTB domain containing 3)
- RNF130 (ring finger protein 130)
- S100P (S100 calcium binding protein P)
- SPINT2 (serine peptidase inhibitor, Kunitz type 2)
- SST (somatostatin)
- STEAP1 (STEAP family member 1)
- TMEM45A (transmembrane protein 45A)
- TPD52 (tumor protein D52)
- TSPAN13 (tetraspanin 13)
- VWA5A (von Willebrand factor A domain containing 5A)

Decreased expression (95):
LDLR INSIG1 MYC ARID4B SCML1 TSC22D2 ZFAND5 PIK3R1 SERPINA1 GATA3 IGHM DDIT4 HERPUD1 ZFP36L2 DDX3Y CDCA4 PDGFA TGIF1 DUSP10 SGK1 ARID5B SIK1 HMOX1 RIN2 MYH10
ADM KDM5D BTG1 DNAJB1 CEBPB DNAJB9 CSTA GADD45B RNH1 MAFB MAT2A GRWD1 XBP1 NUP98 CBR3 GAS1 DEPTOR MED17 HOXA5 JMJD6 SOX4 GCH1 KRT15 NFIL3 PMAIP1
BCL10 IER3 RLF DEFB1 DKK1 PTN TBX3 HSPA13 CDC25A HOXA10 KRT6B IER5 TOB1 ETS2 HOXA1 CXCL11 ID2 AHR CHIC2 ZBTB18 CCNF RBM15 MCL1 CCNE2 HSPH1
NXT1 VEGFA GABRP KCTD12 ARL4C TRIM32 RPP38 SOCS5 WEE1 TFAP2C GMNN TLR4 NCK1 KLF6 TIPARP MAFF SLC6A14 GRB7 JUN TGFBR3

Set: BRD-K19220233_JNK-9L_HS578T_3_h_1.11_um
